Gene list: Hmtr4 Creating Balanced Pools GSE77641 1
Species: Homo sapiens
Database: Enrichr library RNAseq Automatic GEO Signatures Human
Study: GSE77641
Set type: genes differentially expressed between conditions of a GEO RNA-seq study

Up-regulated or higher (250):
ABC7-42404400C24.1, ABCA5, AC005943.2, AC138969.4, ACADS, ACSF3, ACTR1B, ACVR2B, ADCK5, ADCY7, ADGRB2, AGO4, ALDH1L2, ANKMY1, ARFGEF2, ARHGAP42, ARHGEF10L, ARHGEF16, ASAP2, ASPNAT, ATAD2B, ATG16L2, ATG2B, ATR, BEGAIN,
BIN1, BIVM, BLTP3A, BTBD2, CACFD1, CAMKK2, CASD1, CASP16P, CBX7, CCDC7, CDC42EP1, CDCA7, CDH10, CDH24, CDK5RAP3, CDK6, CEP295, CERK, CH507-9B2.3, CHAC1, CHDH, CHKB-CPT1B, CHPF2, CLMB, CMTM4,
COL10A1, CORO6, CPZ, CTD-2021K4.1, CUEDC1, CYBC1, DDX3X, DDX59, DECR2, DENND1B, DENND5B, DGCR2, DGKQ, DHX35, DICER1, DLG5, DNMT3A, DOK1, E2F1, E2F2, E2F7, EEA1, EEFSEC, ELMO2, EPN2,
ETAA1, EVI5L, FAM53B, FARP1, FBXO41, FCSK, FGF2, FHIP2A, FHIP2B, FLYWCH1, FOXK1, FOXL2NB, FZD4, GAN, GIGYF1, GLI2, GLI4, GOLGA2P10, GORASP1, GPR153, GPRIN1, GRAMD4, GRPEL2, H1-0, H1-12P,
H1-2, H1-4, H1-5, HEG1, HEXD, HPS1, IDUA, IL6, INPP4A, IRAK1BP1, ISG15, ISY1-RAB43, KATNBL1, KCNC4, KIAA0232, KLHL22, KLHL29, KLHL42, KLHL5, LAMA3, LDHD, LMBRD2, LPIN3, LRP3, LRRN2,
MAFG, MAP3K14, MAP7, MAPK11, MAPK12, MATCAP1, MIDEAS, MIIP, MORN1, MTA1, MTMR9LP, MTND1P23, NACC2, NATD1, NBEAL2, NBPF26, NCKAP5L, NDOR1, NHSL3, NOXA1, NPDC1, NPHP4, NPIPA1, OASL, ODF2L,
OGFRL1, OGN, PACS2, PARP10, PASK, PATZ1, PCED1A, PDE4B, PGAP6, PHC2, PHF2, PHF20L1, PIDD1, PKD1P6, PKD2, PLEKHG3, POLM, PPM1H, PPP1R16A, PPP2R3B, PRDM15, PRR5, PSKH1, PTPN18, RABL6,
RAI1, RBL1, RC3H2, REEP3, REXO1, RHEBP2, RHPN1, RIMS1, RNF215, ROR1, RP11-504P24.3, RP11-561C5.4, RP11-949J7.8, RP4-583P15.15, RP4-800G7.2, RP5-1187M17.10, RUSC2, RUSF1, SEPTIN8, SERTAD4, SGSH, SH3GLB2, SHROOM1, SLC25A29, SLC46A1,
SLC7A1, SMAD4, SMC6, SNRK, SNX24, SPATA13, SPATC1, SPECC1L, SPIRE1, SPPL2B, SUSD6, TBC1D16, TCIRG1, TEDC2, THEM6, TMCO4, TMEM132A, TMEM198, TMEM245, TMEM79, TMEM87B, TMTC4, TPCN1, TRIM65, TTC14,
TTYH3, TUBGCP5, UNC5A, USP31, VANGL1, VPS13C, VPS16, WASHC1, WDR27, XRCC3, ZBTB4, ZC3H12C, ZDHHC23, ZFYVE28, ZHX3, ZNF395, ZNF446, ZNF592, ZNF678, ZNF710, ZNF746, ZNF781, ZNF783, ZNRF1, ZNRF3

Down-regulated or lower (250):
AC011380.8, ACHE, ADRA2B, AFMID, AIFM3, AL928654.7, ALOXE3, ALYREF, ANKLE1, APOC1, APOE, ARC, ARID3B, ARL4D, ASMT, ASTL, ATF1, ATG9B, ATOSB, ATP6V0C, ATP6V1D, AZU1, BEST2, BEST4, BICDL2,
BTBD19, BUD23, C11orf68, C1QTNF5, C3P1, C8G, CAND2, CASKIN1, CASTOR1, CATSPERD, CATSPERQ, CCDC106, CCDC74B, CCDC74BP1, CD79A, CDC27P1, CDC42BPG, CDH16, CDKL2, CDKN2D, CEBPA, CHRM1, CILP2, CIMIP2A, CLCN1,
CLDN11, CNN1, COL5A3, COL7A1, COL8A2, COX6CP7, CPLX3, CPT1C, CREB3L3, CTC1, CYGB, CYSRT1, DAPK3, DIPK1B, DNAJB5, DNASE1L1, DRAP1, DRC11L, DUSP7, DYNLT4, EFNB3, ELAVL3, ELOF1, EMID1, ERN2,
F2, FAM222B, FCGR2A, FCGRT, FER1L4, FERMT3, FGF22, FLNC, GAL3ST1, GARIN5B, GH1, GIPR, GNAT1, GRB7, GRIN3B, GS1-393G12.13, GTSF1L, HAP1, HBEGF, HIGD1A, HIPK4, HRH3, HSPB8, IFFO1, IGFALS,
IL11, IL3RA, IL40, INSRR, ITPKC, JMJD6, JPT1, JSRP1, KCTD11, LASP1NB, LAT2, LGR6, LILRA6, LILRB3, LILRB5, LIMS2, LINGO3, LMAN1L, LRRC25, MAFA, MAP2K3, MAPT, MFRP, MFSD2B, MMP11,
MRPL40, MUC5B, MUC6, MYBPC3, MYEOV, MYO1G, MYO7B, NACAD, NDUFAB1, NDUFB6, NDUFC2-KCTD14, NEU1, NFYA, NMRK2, NXF1, OAT, OSM, OVOL3, PADI3, PBK, PDZD4, PEAK3, PGA4, PKD1L3, PLCH2,
PLCXD2, PLIN3, PLPPR3, POMT1, POU2F2, PPP1CC, PRSS22, PRSS33, PRSS57, PRX, PSCA, PSMD2, PTH1R, PTPRCAP, PYCARD, PYGM, RAB5A, RASGRP2, RBBP8NL, RFC2, RGS9BP, RNF103-CHMP3, RNF151, RNF223, RNF224,
RP11-1035H13.3, RP11-12A20.4, RP11-356C4.6, RP11-368J21.3, RP11-69H7.2, RP11-779O18.2, RPL12P42, RPL7P41, RRAD, S100A2, SBDS, SC5D, SCAND3, SCUBE2, SDCBP, SEMA3G, SEMA7A, SERPINE1, SERTAD1, SFN, SHD, SHF, SHISA8, SLC10A3, SLC4A3,
SLC5A5, SMPD4P1, SNAI1, SNAPC2, SOCS1, SPACDR, SPATA21, SPMAP1, SPNS2, SPTBN5, ST6GALNAC2, STAB1, STPG3, SUSD2, SYTL3, TAF13, TEAD3, TENT5B, THOC6, TMC8, TMED7-TICAM2, TMEM151B, TMEM235, TMEM255B, TMEM95,
TNXB, TOR2A, TRIM58, TRIM80P, TRNP1, TRPM5, TSNAXIP1, TTC16, TTC21A, TTLL9, TUBA4B, TUFT1, TULP2, UBL3, UCN2, VSIR, WDCP, WDR38, WDR73, WDR97, XIRP1, ZAN, ZNF296, ZNF34, ZNF503
